Set: CPC008 A375 24H-ncgc00182942-03-10.0
Species: Homo sapiens
Database: Enrichr library LINCS L1000 Chem Pert
Set type: genes differentially expressed after treatment with a drug or compound
Resource: https://clue.io/

Up-regulated or higher (71):
ACTL7A, ADAMTS8, ADCK2, ADSL, APMAP, ASAP2, ATF1, BNIP3, C1orf56, CEBPZ, CEP104, CLCNKB, CLU, CNPPD1, CYP1A2, DECR2, DIPK2B, DTX2, FBLN2, FBXW10B, GALR2, GAPDH, HNRNPH3, HTR3A, HUNK,
HUS1, IGHM, IGKC, IGLV6-57, IL13RA1, IL16, IMPG1, IPO7, IQCH, ITGA2B, ITGA4, ITIH4, KAT8, KCNK5, KDM4A, KIF15, LAPTM5, MIA2, NOP14-AS1, NOS2, NOX4, NPEPL1, NPM1, NPM3, NPR2,
NR4A3, NRIP3, NRXN2, NUDT21, NVL, OLFML2B, PATJ, POU3F2, PPP1R14B, REEP4, REEP5, RPA1, SHTN1, TDRD3, TFCP2, TOX, ULK2, VEGFA, WSB1, ZFAND5, ZWINT

Down-regulated or lower (109):
AAK1, ABCD1, ABCG4, ACRV1, ACTC1, ADAMTS9, ADM, ADRB2, ALX3, ANXA2P1, ANXA2P2, ARFGEF1, ARHGAP25, ARL3, ARL4C, ARRB2, ATPAF2, BABAM2, BCAT1, BDH2, BIN1, BLCAP, C2, CACNB1, CALM1,
CAPRIN2, CASKIN2, CASP3, CCDC33, CCDC40, CCDC81, CCL18, CCL5, CDC42BPA, CDK1, CEACAM1, CGGBP1, CHI3L1, CHRNG, CIB2, CISD1, COASY, CTNNA1, CYB5B, CYLD, CYP2A7, DCP1A, DCPS, DEPDC5, DHRS2,
DNAH17, DNAJC2, DNTTIP2, DUX1, DYRK1B, ECEL1, EFNA5, EHMT1, EIF5A2, ELAVL1, ERAP1, EXT2, FAM120A, FAM131B, FAM163A, FGFR2, FMO2, FST, GAR1, GATA4, GFI1B, GLUD1, GYPA, HADHB, HFE,
HMGCR, HMGCS1, HRH4, HSPH1, IGHM, INPP1, KHDC4, LSR, MAPKAPK5, MELK, NFE2L2, NOP14-AS1, OXA1L, PGRMC1, PIN1, PLEKHM1, PMM2, POLR1HASP, PRKACA, PSME2, PYGL, RBM15B, RRS1, SLC35F6, STX1A,
TFDP1, UBE2J1, ZNF586, ZNF821, ZNF83, ZNF839, ZNF862, ZP2, ZPBP
